# methylprednisolone 6741 rat GSE490 sample 3667

Organism: Rattus norvegicus
Source: Enrichr library Drug Perturbations from GEO
Set type: genes differentially expressed after treatment with a drug or compound
Resource: http://www.ncbi.nlm.nih.gov/geo/

Up-regulated or higher (252):
Col3a1, Nupr1, Ctsl, Klhdc3, Kng2, Mup4l1, Mrpl45, Hspb1, Aqp1, Ddx3x, Tns1, C1qb, Cnbp, Anapc16, Psme4, Pim3, Cfb, RT1-CE12, Hp, Glul, Ahnak, Rheb, Pla2g2a, H3f3b, Rpl17,
Tcap, Pdha1, Timp2, Ifrd1, Rraga, Bsg, C1s, Lyve1, RT1-A, LOC100362543, Sod2, Nnt, Zfp36, Dnajb5, Rps21, Alb, Uba52, Creg1, mt-Nd1, Fabp3, Arl4a, Gadd45a, Trim63, Ccl20, Slc25a4,
Mdh1, Col5a2, Ldb3, Rps12, Cebpd, Actn2, Lpl, Pkm, Sgk1, Gas5, Ppard, Fgg, Tspo, Ndufs7, Apoe, Ube2g2, S100a8, Myh6, Schip1, C1r, RT1-CE16, Csrp2, Slc28a2, Tpt1, Acta1,
Slc3a2, Gpx3, Xdh, Il6r, Rrad, Oat, Tufm, Itih4, Gnpat, Ccl2, Ppp2ca, Atp5f1b, Ccng1, RT1-T24-4, Acadm, Pla1a, Myh2, Lamc1, Trim54, Litaf, Ckm, Orm1, Acaa2, C3, Gc,
Wipf3, Selp, Fcgr2al1, Tf, Rup2, Med25, Ctsd, Slc25a5, Clu, Rab7a, Fmo1, Pgam1, Slc6a6, Selenop, Myf6, Cxcl1, S100a9, Mgst2, Tor1aip1, Mdh2, Txnip, Cd36l1, Fga, Cdo1, Gnai3,
Hpx, Angpt2, Svil, Pdlim3, Cox5a, Rhoj, Ech1, Rpl35, Rab11fip3, Cyp27a1, Mt1a, Myh7, Eif3d, Rpl23, Nfkbia, Mgp, Sh2b3, Map1lc3b, Tsc22d1, Lox, Rps14, Ybx3, Timp1, Hmox1, Lyz2,
Sult1a1, Vim, Rps2, B2m, Hk2, Nucleolin, Cebpb, Il6, Hnrnpf, Ece1, Mapk14, Map1lc3a, Pfkfb4, Serping1, Smarcd2, Pabpc4, Ctss, Insig1, Serpina3c, S100a10, Ywhah, Atp1a2, Lgals3, Myl1, Ckmt2,
Klf9, Eef2k, Btg2, RT1-Cl, Hsp90aa1, Hmgb1-ps33, Mybpc1, Cst3, Fth1, Plau, Ttr, Rps6, Sdc4, Cyp4b1, Flnc, Hbp1, Klc1, Cd36, Serpine1, Pygm, Ncoa4, Cxcl2, Hspa1a, Ndufv2, Pecam1,
Ndrg2, Csrp3, Mt2, Mafk, Sdcbp, Ankrd1, Pdk4, Actc1, Srsf5, Ctsb, Atp5f1a, Vegfa, Rgcc, Serpina1, Tspan8, Idh3g, Ccnl1, Bcl2l1, Crispld2, Nr4a1, Eif4ebp1, Bnip3l, Atp5f1e, Ptpn1, Myl3,
Fabp4, Kng1, Grina, Cyp4a2, Rpl15, Spp1, Ndufv3, Rhob, Ifitm3, Lcn2, Errfi1, Tnnc2, Pcbp4, Myh1, Btg1, Junb, Ampd3, Serpina3n, Klk1, Slc2a4, Apoc1, Ucp2, Atp2a1, Cxcl10, Spry1,
Capg, Ppp1r15a

Down-regulated or lower (348):
Coxfa4, Rab6a, Ndufb2, Asb2, Rps17, mt-Atp6, Snrpb, Dhrs7c, Akr1b1, H2az1, Atp1b1, Rpl32l3, Rpl7a, Fstl1, Cox6a2, Fau, Cited2, Hspe1, Rpl11, Ppp3ca, Dnaja4, Ndufb10, Morf4l2, Ndufs8, Nexn,
Ppp1r1a, Tomm20, Tnni1, Lmna, Tpm1, Eif2s3, Crtap, Emp1, Psmc3, Tma7, Lgals1, Nedd8, Slc25a51, Ndufb4, Ptov1, Ppp1cc, Igf2, Slc37a4, Anxa5, Pebp1, Raf1, Mfge8, Cdc42, Ptpn3, Cox8b,
Dynll1, Echs1, Hspb2, Crip2, Bin1, Micos13, LOC499355, Irs1, Rhoc, Mrpl11, Mybph, Calm3, Rpl9, Sdc2, Arf1, Jph2, Capns1, Blmh, Hsp90ab1, Ywhab, Gpx1, P2ry2, Psmb6, Ndufc1, Homer1,
Churc1, Atp5pb, Me1, Ppp2r1a, Phkg1, Cbfb, Ppp1ca, Myl2, Cxxc5, Gpd2, Pkia, Anxa2, Ak1, Ccnd2, Itm2b, Capn1, Fdft1, mt-Co2, Phka1, Pea15, Chrna1, Hras, Dnm1, Ndufb9, Mrpl23,
Rpl22, Bhlhe41, Pgam2, Rab5b, Rpl3l, mt-Nd4, Ptma, LOC688090, Tspan3, Selenow, Neu2, Atp5mc2, Ptp4a1, Zfp106, Papss1, Loxl1, Nrarp, Gnb2, Fabp6, Lta4h, Rpl10, Serbp1, Sod1, Cryab, RT1-Da,
mt-Cytb, Psmb2, Rpl19l4, Mgll, Cpa1, Dapk2, Idh2, Calm2, Acadl, Cav3, Nrp1, mt-Co3, LOC687048, Smpx, Rps16, Mylk2, Rpl4, Cox5b, Snrpn, Pdhb, Naa15, Cox7b, Rpl17-ps1, Ctbp1, RGD1562409,
Cdk4, Mpc1, Sdhaf2, Ndufb6, Cox4i1, Acta2, Prnp, Cd63, Ndufa3, Psmd2, Ppia, HBA1, Rps10, Rpl24, Tmem59, Atp5mc1, Ndufa6, Hspb6, Rpl28, Myl12b, Hmga1, LOC100366233, Rps15, Rpl39, Capn6,
Lum, Cox8a, Actg1, Nutf2, Vezf1, Cacna2d1, Bacc1, Oxr1, Clcn1, Serpinh1, Uqcrc2, Nedd4, Mmp14, Pitpna, Mybpc2, Myl12a, Nudt4, Akr1a1, Slc41a3, F2r, Tnnt3, Tuba4a, Casq1, Rab10, Cpe,
H2az2, Prdx2, Aph1a, Rbbp7, Col1a2, Aplp2, Sub1, Atp1b3, Trappc1, Pvalb, Sirt2, Ptp4a2, Rpl13a, Bcat2, Ndufb3, Timm23, Eloc, Nr1d1, Cd151, Prkar1a, Capn3, Vdac1, Eef1g, Asph, Fxyd1,
Slc16a3, Ndufs6, Myod1, Ywhag, Tmbim6, Hnrnpk, Hadha, Ltbp1, Dcakd, Nek7, Pgk1, Cacng1, Psmb5, Myadm, Anxa6, Klhl41, Hspa8, Egln3, Oaz1, Prkaca, Ldhb, Cycs, Myl9, Park7, Psme1,
Ptms, Psmb4, Higd2a, Cyb5r1, Rps15a, Gng11, Tuba1c, Acat1, Phb2, Rack1, Ptk2, Sparcl1, Pomp, Stmp1, Pdk2, Cyc1, Ndufb5, Ldha, Snn, Tmsb10, Decr1, Myl6, Tuba1a, Mllt3, Tpi1,
PMF31, Stat5b, Bhlhe40, Cd59b, Tuba1b, Myl11, Pgm1, Cox6b1, Rbck1, Kcnj11, Gstp1, Slc25a3, Gpd1, Timm17a, Rps4x, LOC100363434, Kcnc4, LOC257642, Becn1, Rpl8, Cap2, Cuta, Ampd1, Mapk6, Ca3,
Scarb1, Mapk3, Ap2m1, Actb, Scn1b, Aprt, Ftl1, Gyg1, Sem1, Acsl1, Rps25, Tecr, Cul2, Rps29, Vps4a, Uqcr11, Chrnb1, Cd81, Sparc, Igfbp5, Eno3, Coa5, Tfrc, Cdc37, Hspd1,
Atp5pd, Nfix, Cxcl14, Cd48, Dnpep, Cox6a1, Dad1, Nphp1, mt-Nd2, Dynlrb1, Tjp1, Acsl6, Rps24l7, Rps27l, Rpl26, Calm1, Gpx4, Polr2f, P4ha1, Gaa, Rpl27, Fkbp1a, Cltc

Study: GSE490
